Gene list: LJP005 HS578T 24H-torin-2-0.37
Species: Homo sapiens
Database: Enrichr library LINCS L1000 Chem Pert
Set type: genes differentially expressed after treatment with a drug or compound
Resource: https://clue.io/

Up-regulated or higher (95):
- TRPS1 (transcriptional repressor GATA binding 1)
- CIRBP (cold inducible RNA binding protein)
- BCL2A1 (BCL2 related protein A1)
- DSP (desmoplakin)
- SCGB2A2 (secretoglobin family 2A member 2)
- SAT1 (spermidine/spermine N1-acetyltransferase 1)
- SLC35E2B (solute carrier family 35 member E2B)
- REEP5 (receptor accessory protein 5)
- TFF1 (trefoil factor 1)
- EMP1 (epithelial membrane protein 1)
- PILRB (paired immunoglobin like type 2 receptor beta)
- NT5E (5'-nucleotidase ecto)
- GPNMB (glycoprotein nmb)
- TRIB2 (tribbles pseudokinase 2)
- ISG20 (interferon stimulated exonuclease gene 20)
- CCNG2 (cyclin G2)
- GPRC5A (G protein-coupled receptor class C group 5 member A)
- ANKRD36B (ankyrin repeat domain 36B)
- PROM1 (prominin 1)
- IRS1 (insulin receptor substrate 1)
- SF1 (splicing factor 1)
- COL10A1 (collagen type X alpha 1 chain)
- NBPF10 (NBPF member 10)
- PSD3 (pleckstrin and Sec7 domain containing 3)
- LMO3 (LIM domain only 3)
- CGRRF1 (cell growth regulator with ring finger domain 1)
- SRSF7 (serine and arginine rich splicing factor 7)
- NOTCH2NLA (notch 2 N-terminal like A)
- DOCK9 (dedicator of cytokinesis 9)
- CCND1 (cyclin D1)
- SNCA (synuclein alpha)
- GRB14 (growth factor receptor bound protein 14)
- ID4 (inhibitor of DNA binding 4)
- N4BP2L2 (NEDD4 binding protein 2 like 2)
- SYNM (synemin)
- GABRP (gamma-aminobutyric acid type A receptor subunit pi)
- CDK7 (cyclin dependent kinase 7)
- LONP2 (lon peptidase 2, peroxisomal)
- FAM193B (family with sequence similarity 193 member B)
- CAPN3 (calpain 3)
- G0S2 (G0/G1 switch 2)
- SOX4 (SRY-box transcription factor 4)
- NR1D2 (nuclear receptor subfamily 1 group D member 2)
- SEMA3C (semaphorin 3C)
- ETV1 (ETS variant transcription factor 1)
- USP34 (ubiquitin specific peptidase 34)
- HMGA2 (high mobility group AT-hook 2)
- STX1A (syntaxin 1A)
- OSBPL3 (oxysterol binding protein like 3)
- DARS1 (aspartyl-tRNA synthetase 1)
- PIK3IP1 (phosphoinositide-3-kinase interacting protein 1)
- SRPX (sushi repeat containing protein X-linked)
- ABCC3 (ATP binding cassette subfamily C member 3)
- ITPR3 (inositol 1,4,5-trisphosphate receptor type 3)
- GULP1 (GULP PTB domain containing engulfment adaptor 1)
- CDK6 (cyclin dependent kinase 6)
- HSD11B1 (hydroxysteroid 11-beta dehydrogenase 1)
- KLHL21 (kelch like family member 21)
- NKTR (natural killer cell triggering receptor)
- TFPI2 (tissue factor pathway inhibitor 2)
- SYNE3 (spectrin repeat containing nuclear envelope family member 3)
- KCNN4 (potassium calcium-activated channel subfamily N member 4)
- IRS2 (insulin receptor substrate 2)
- PCBP2 (poly(rC) binding protein 2)
- SNHG32 (small nucleolar RNA host gene 32)
- DNAJC6 (DnaJ heat shock protein family (Hsp40) member C6)
- CFD (complement factor D)
- TRAK2 (trafficking kinesin protein 2)
- RRAGD (Ras related GTP binding D)
- GOLGA8A (golgin A8 family member A)
- AMIGO2 (adhesion molecule with Ig like domain 2)
- DNAJB2 (DnaJ heat shock protein family (Hsp40) member B2)
- ADRB2 (adrenoceptor beta 2)
- CHI3L1 (chitinase 3 like 1)
- PARP8 (poly(ADP-ribose) polymerase family member 8)
- HDAC9 (histone deacetylase 9)
- SPRY2 (sprouty RTK signaling antagonist 2)
- MYO6 (myosin VI)
- IFRD2 (interferon related developmental regulator 2)
- CCL18 (C-C motif chemokine ligand 18)
- TM4SF1 (transmembrane 4 L six family member 1)
- IGF2BP3 (insulin like growth factor 2 mRNA binding protein 3)
- SLC4A7 (solute carrier family 4 member 7)
- SFRP1 (secreted frizzled related protein 1)
- BCL11A (BCL11 transcription factor A)
- GOLGA8B (golgin A8 family member B)
- AZGP1 (alpha-2-glycoprotein 1, zinc-binding)
- H2BC8 (H2B clustered histone 8)
- LINC00342 (long independently transcribed non-coding RNA 342)
- CDKN1C (cyclin dependent kinase inhibitor 1C)
- ANKRD10 (ankyrin repeat domain 10)
- GPX3 (glutathione peroxidase 3)
- ZNF277 (zinc finger protein 277)
- RGS10 (regulator of G protein signaling 10)
- SH3YL1 (SH3 and SYLF domain containing 1)

Down-regulated or lower (78):
AKR1B10, AKR1C1, AKR1C2, AKR1C3, ALDH1A1, ALDH3A1, ASCC3, ATP1B1, ATP6V1D, BNIP3, CD93, CDH11, CEACAM5, COL5A1, CSE1L, CTPS1, CXCL10, DDIT4, DTL, EGFL6, EIF4EBP1, EMX2, FEN1, FGA, FGFR2,
FGG, FOLR1, GINS1, GPX2, HMGCS1, ICMT, ID1, INPP5A, KRT13, LAPTM4B, LRRC59, MARS1, MCM2, MCM5, MCM6, MLEC, MLLT11, MSMO1, MTHFD2, MYCBP, NDUFS6, NET1, NME1, PCNA, PCP4,
PDCD6, PGAM1, PHB1, PHGDH, PIR, PLAC8, PPP1R3C, PRKCH, PSENEN, PSIP1, PSPH, RAB5IF, RPN2, SERPINH1, SKP2, SLC16A3, SLPI, SMCO4, SQLE, SRGN, TARS1, TDO2, THY1, TMEM97, TNFAIP3,
TRIP13, TYMS, ZWINT
